Gene list: Tubulin inhibitor 6_SW480
Species: Homo sapiens
Database: Harmonizome dataset Tahoe Therapeutics Tahoe 100M Perturbation Atlas
Description: Tubulin inhibitor 6 perturbation in SW480 cell line (Tahoe Therapeutics)
Set type: drug perturbation
Association: gene-drug perturbation associations by differential expression of gene following drug perturbation
Measurement: gene expression by RNA-seq

Increased expression (100):
- INTS6 (integrator complex subunit 6)
- NFAT5 (nuclear factor of activated T cells 5)
- ACTG1 (actin gamma 1)
- ROBO2 (roundabout guidance receptor 2)
- HSP90AA1 (heat shock protein 90 alpha family class A member 1)
- VCL (vinculin)
- ASPH (aspartate beta-hydroxylase)
- SLC2A1 (solute carrier family 2 member 1)
- TBC1D8 (TBC1 domain family member 8)
- SLC2A3 (solute carrier family 2 member 3)
- ENO1 (enolase 1)
- KRT8 (keratin 8)
- AHNAK (AHNAK nucleoprotein)
- HSP90AB1 (heat shock protein 90 alpha family class B member 1)
- HNRNPA1 (heterogeneous nuclear ribonucleoprotein A1)
- SDC4 (syndecan 4)
- TNS3 (tensin 3)
- RABGEF1 (RAB guanine nucleotide exchange factor 1)
- PCBP2 (poly(rC) binding protein 2)
- LDHA (lactate dehydrogenase A)
- PDLIM5 (PDZ and LIM domain 5)
- YAP1 (Yes1 associated transcriptional regulator)
- POTEF (POTE ankyrin domain family member F)
- TPT1 (tumor protein, translationally-controlled 1)
- RPS12 (ribosomal protein S12)
- SMAD3 (SMAD family member 3)
- SERINC5 (serine incorporator 5)
- HSPA8 (heat shock protein family A (Hsp70) member 8)
- LMO7 (LIM domain 7)
- UBAP2 (ubiquitin associated protein 2)
- HIVEP2 (HIVEP zinc finger 2)
- GBE1 (1,4-alpha-glucan branching enzyme 1)
- ZSWIM6 (zinc finger SWIM-type containing 6)
- EEF1A1 (eukaryotic translation elongation factor 1 alpha 1)
- TIPARP (TCDD inducible poly(ADP-ribose) polymerase)
- SQSTM1 (sequestosome 1)
- MYL6 (myosin light chain 6)
- SAMD4A (sterile alpha motif domain containing 4A)
- PPP1R15A (protein phosphatase 1 regulatory subunit 15A)
- DST (dystonin)
- MBNL2 (muscleblind like splicing regulator 2)
- EIF4B (eukaryotic translation initiation factor 4B)
- MYOF (myoferlin)
- HERC4 (HECT and RLD domain containing E3 ubiquitin protein ligase 4)
- WWOX (WW domain containing oxidoreductase)
- RCOR1 (REST corepressor 1)
- NCEH1 (neutral cholesterol ester hydrolase 1)
- CLIP2 (CAP-Gly domain containing linker protein 2)
- P4HB (prolyl 4-hydroxylase subunit beta)
- SLC5A3 (solute carrier family 5 member 3)
- DNAJC5 (DnaJ heat shock protein family (Hsp40) member C5)
- EIF4A2 (eukaryotic translation initiation factor 4A2)
- NAB1 (NGFI-A binding protein 1)
- RPL35A (ribosomal protein L35a)
- AHRR (aryl hydrocarbon receptor repressor)
- PMM2 (phosphomannomutase 2)
- DSPP (dentin sialophosphoprotein)
- TPM3 (tropomyosin 3)
- KLF5 (KLF transcription factor 5)
- DSCAM (DS cell adhesion molecule)
- RPS8 (ribosomal protein S8)
- MYO1E (myosin IE)
- LPP (LIM domain containing preferred translocation partner in lipoma)
- GNB1 (G protein subunit beta 1)
- EIF3A (eukaryotic translation initiation factor 3 subunit A)
- DCBLD2 (discoidin, CUB and LCCL domain containing 2)
- ANKRD17 (ankyrin repeat domain 17)
- PLEC (plectin)
- CTNNA1 (catenin alpha 1)
- BACE2 (beta-secretase 2)
- ANO1 (anoctamin 1)
- CDK13 (cyclin dependent kinase 13)
- EPC2 (enhancer of polycomb 2)
- MRPS6 (mitochondrial ribosomal protein S6)
- APLP2 (amyloid beta precursor like protein 2)
- BPTF (bromodomain PHD finger transcription factor)
- SFPQ (splicing factor proline and glutamine rich)
- SMURF2 (SMAD specific E3 ubiquitin protein ligase 2)
- TIAM2 (TIAM Rac1 associated GEF 2)
- ZKSCAN1 (zinc finger with KRAB and SCAN domains 1)
- ANXA3 (annexin A3)
- ABTB2 (ankyrin repeat and BTB domain containing 2)
- RALY (RALY heterogeneous nuclear ribonucleoprotein)
- KAT6B (lysine acetyltransferase 6B)
- SEPTIN9 (septin 9)
- MED13 (mediator complex subunit 13)
- SEC31A (SEC31 homolog A, COPII component)
- CNOT1 (CCR4-NOT transcription complex subunit 1)
- N4BP2L2 (NEDD4 binding protein 2 like 2)
- EGFR (epidermal growth factor receptor)
- MAN1A1 (mannosidase alpha class 1A member 1)
- ARHGEF3 (Rho guanine nucleotide exchange factor 3)
- SPTAN1 (spectrin alpha, non-erythrocytic 1)
- MT2A (metallothionein 2A)
- ITGA3 (integrin subunit alpha 3)
- SIK3 (SIK family kinase 3)
- NPM1 (nucleophosmin 1)
- SORBS1 (sorbin and SH3 domain containing 1)
- GOLGB1 (golgin B1)
- DNAJC3 (DnaJ heat shock protein family (Hsp40) member C3)

Decreased expression (100):
TMSB10 GAPDH MKI67 OXR1 DIAPH3 PDE4D RBM39 ANLN RPS24 TOP2A PROX1 NKD1 CCND1 THOC2 BRWD3 PPFIBP1 HMGA1 TXNIP PCCA CALM2 H1-0 PTMA GARS1 DLG1 CENPF
ROBO1 RPS2 ZMYND8 NF1 RPL32 LUC7L3 POLA1 XPO1 CDK8 TAF1D NCOR1 ERRFI1 NIPSNAP2 SNX9 ESYT2 MATR3 ABLIM1 ZDHHC20 YWHAZ SBF2 SPRED2 ZNF292 TUBB EGR1 PALS2
EIF2S3 MIS18BP1 HNRNPU AP3B1 PERP VGLL4 R3HDM1 APBB2 H1-4 ARHGEF12 YEATS2 PPP2R2A SMC4 CAPRIN1 AVL9 USP3 RPS23 ITFG1 AOPEP UBAC2 RPL6 RFWD3 NOP58 RPL38 P4HA1
TPX2 FAF1 NUCKS1 OSBPL3 ASNS ITGB1 NIPBL CBX3 SCAF11 KIF4A MNAT1 ATP5F1B TARS1 RICTOR SLC38A1 ZMYM2 CHD4 RPS21 KDM7A SLX4IP RPS6 KDM3A RPL11 TRA2B CKAP2
